Set: CPC013 A549 24H-trichostatin a-10.0
Species: Homo sapiens
Database: Enrichr library LINCS L1000 Chem Pert
Set type: genes differentially expressed after treatment with a drug or compound
Resource: https://clue.io/

Up-regulated or higher (73):
PPP1R9A, ITGA10, HNRNPL, FRS2, CCNA1, ZNF91, PKLR, COL6A3, CA12, MLNR, TAF9B, MACF1, PTMA, ITGA1, ADRA1A, CDS2, NRG1, PPP1R3D, KCNK5, BMP3, CALCRL, BCL7C, NOTCH1, NUSAP1, CLDN18,
CYP2E1, RBMS1, LSM14A, EPS8L1, EMG1, NRF1, CLASP2, P4HA2, GOLGA1, FBXO24, GHR, OTOF, LHX1, ATP6AP2, MBNL1, HERC6, PNP, PIMREG, ODR4, RMC1, RASGRF1, APBB2, CYP39A1, VCAM1, CCND2,
MAP3K4, TCP11L1, CREB3L1, LAP3, PTGES, IL16, PNOC, STUM, MAP4K5, NAXD, TAF4, IFT122, ARHGEF10, ARHGAP28, JAK3, CCNA2, NR4A2, NFKB2, TFCP2, ELP4, MARS1, DSTNP2, WASHC3

Down-regulated or lower (119):
- CDHR1 (cadherin related family member 1)
- MYL9 (myosin light chain 9)
- AURKA (aurora kinase A)
- FUT9 (fucosyltransferase 9)
- AQP8 (aquaporin 8)
- UBE2J1 (ubiquitin conjugating enzyme E2 J1)
- EPRS1 (glutamyl-prolyl-tRNA synthetase 1)
- H2BC8 (H2B clustered histone 8)
- CRBN (cereblon)
- PIGB (phosphatidylinositol glycan anchor biosynthesis class B)
- TOP2A (DNA topoisomerase II alpha)
- AGRN (agrin)
- BSPRY (B-box and SPRY domain containing)
- ERAP1 (endoplasmic reticulum aminopeptidase 1)
- HNRNPH3 (heterogeneous nuclear ribonucleoprotein H3)
- HAX1 (HCLS1 associated protein X-1)
- CHD3 (chromodomain helicase DNA binding protein 3)
- CDKN2D (cyclin dependent kinase inhibitor 2D)
- ADSS2 (adenylosuccinate synthase 2)
- TCERG1 (transcription elongation regulator 1)
- DAXX (death domain associated protein)
- HNRNPH2 (heterogeneous nuclear ribonucleoprotein H2)
- B3GALT1 (beta-1,3-galactosyltransferase 1)
- NPBWR2 (neuropeptides B and W receptor 2)
- JMJD7 (jumonji domain containing 7)
- DYRK1B (dual specificity tyrosine phosphorylation regulated kinase 1B)
- DIRAS3 (DIRAS family GTPase 3)
- RECK (reversion inducing cysteine rich protein with kazal motifs)
- TATDN2 (TatD DNase domain containing 2)
- DNAH17 (dynein axonemal heavy chain 17)
- SLF2 (SMC5/6 complex localization factor 2)
- ALMS1 (ALMS1 centrosome and basal body associated protein)
- CUL4B (cullin 4B)
- ELK4 (ETS transcription factor ELK4)
- FOXD2 (forkhead box D2)
- ERGIC3 (ERGIC and golgi 3)
- USP14 (ubiquitin specific peptidase 14)
- YME1L1 (YME1 like 1 ATPase)
- FDFT1 (farnesyl-diphosphate farnesyltransferase 1)
- GDI2 (GDP dissociation inhibitor 2)
- CCDC15 (coiled-coil domain containing 15)
- BLCAP (BLCAP apoptosis inducing factor)
- ADAM11 (ADAM metallopeptidase domain 11)
- ATG4B (autophagy related 4B cysteine peptidase)
- CD81 (CD81 molecule)
- CYP1A1 (cytochrome P450 family 1 subfamily A member 1)
- COPE (coat protein complex I subunit epsilon)
- DICER1 (dicer 1, ribonuclease III)
- ATP9A (ATPase phospholipid transporting 9A)
- AMIGO2 (adhesion molecule with Ig like domain 2)
- ZDHHC6 (zDHHC palmitoyltransferase 6)
- FBXO11 (F-box protein 11)
- C6 (complement C6)
- NREP (neuronal regeneration related protein)
- DNAJB4 (DnaJ heat shock protein family (Hsp40) member B4)
- GCAT (glycine C-acetyltransferase)
- EP300 (EP300 lysine acetyltransferase)
- CAD (carbamoyl-phosphate synthetase 2, aspartate transcarbamylase, and dihydroorotase)
- AASDHPPT (aminoadipate-semialdehyde dehydrogenase-phosphopantetheinyl transferase)
- FN1 (fibronectin 1)
- EIF1AX (eukaryotic translation initiation factor 1A X-linked)
- DENR (density regulated re-initiation and release factor)
- CCL17 (C-C motif chemokine ligand 17)
- DNAJB5 (DnaJ heat shock protein family (Hsp40) member B5)
- ATF4 (activating transcription factor 4)
- ATP6V1D (ATPase H+ transporting V1 subunit D)
- CLN3 (CLN3 lysosomal/endosomal transmembrane protein, battenin)
- SKIC2 (SKI2 subunit of superkiller complex)
- DSP (desmoplakin)
- MTHFD2 (methylenetetrahydrofolate dehydrogenase (NADP+ dependent) 2, methenyltetrahydrofolate cyclohydrolase)
- CCL5 (C-C motif chemokine ligand 5)
- SH3BP5 (SH3 domain binding protein 5)
- CHL1 (cell adhesion molecule L1 like)
- FUBP1 (far upstream element binding protein 1)
- AK2 (adenylate kinase 2)
- POLD4 (DNA polymerase delta 4, accessory subunit)
- HNRNPM (heterogeneous nuclear ribonucleoprotein M)
- CGREF1 (cell growth regulator with EF-hand domain 1)
- ARAP2 (ArfGAP with RhoGAP domain, ankyrin repeat and PH domain 2)
- CHRNA4 (cholinergic receptor nicotinic alpha 4 subunit)
- APEX1 (apurinic/apyrimidinic endodeoxyribonuclease 1)
- PRKCI (protein kinase C iota)
- CROCCP3 (CROCC pseudogene 3)
- COL10A1 (collagen type X alpha 1 chain)
- AGER (advanced glycosylation end-product specific receptor)
- UBE2L6 (ubiquitin conjugating enzyme E2 L6)
- CENPM (centromere protein M)
- ALDOA (aldolase, fructose-bisphosphate A)
- POP4 (POP4 ribonuclease P/MRP subunit)
- ACTN4 (actinin alpha 4)
- VPS72 (vacuolar protein sorting 72 homolog)
- BCAT2 (branched chain amino acid transaminase 2)
- HOOK1 (hook microtubule tethering protein 1)
- STAT5B (signal transducer and activator of transcription 5B)
- GHITM (growth hormone inducible transmembrane protein)
- MISP (mitotic spindle positioning)
- NPR2 (natriuretic peptide receptor 2)
- TMEM109 (transmembrane protein 109)
- AIMP2 (aminoacyl tRNA synthetase complex interacting multifunctional protein 2)
- EHMT1 (euchromatic histone lysine methyltransferase 1)
- FOXF1 (forkhead box F1)
- CLCN3 (Cl-/H+ antiporter 3)
- JMJD6 (jumonji domain containing 6, arginine demethylase and lysine hydroxylase)
- GABRR2 (gamma-aminobutyric acid type A receptor subunit rho2)
- RAC2 (Rac family small GTPase 2)
- CHRNG (cholinergic receptor nicotinic gamma subunit)
- GNA11 (G protein subunit alpha 11)
- SMNDC1 (survival motor neuron domain containing 1)
- PPWD1 (peptidylprolyl isomerase domain and WD repeat containing 1)
- ABCG1 (ATP binding cassette subfamily G member 1)
- ANK2 (ankyrin 2)
- GYS1 (glycogen synthase 1)
- MTCL1 (microtubule crosslinking factor 1)
- BCR (BCR activator of RhoGEF and GTPase)
- ALG12 (ALG12 alpha-1,6-mannosyltransferase)
- COBLL1 (cordon-bleu WH2 repeat protein like 1)
- UBE3B (ubiquitin protein ligase E3B)
- IPO7 (importin 7)
- TMEM267 (transmembrane protein 267)
